# A549 ENTINOSTAT 10UM 24H

Organism: Homo sapiens
Source: Enrichr library Sciplex Drug Perturbation Signatures 2025
Set type: genes differentially expressed after treatment with a drug or compound
Resource: https://jaspar.elixir.no/

Up-regulated or higher (499):
AAK1, ABHD3, ABLIM2, ABTB2, ABTB3, ACACA, ACLY, ACSBG1, ACSL3, ACSL4, ACSS2, ACTG1, ACTN4, ACYP2, ADAM10, ADIPOR2, AFDN, AFF1, AGAP1, AGR2, AGTPBP1, AHNAK2, AIG1, AKAP13, AKR1C2,
ALCAM, ALPK1, AMN1, ANKRD27, ANXA1, AP3B1, APP, ARHGAP12, ARHGAP32, ARHGAP5, ARHGAP9, ARID5B, ARIH1, ARL15, ARMH1, ATF7IP2, ATP1B1, ATP2B1, ATP2B4, ATP6AP2, ATP6V0A1, ATXN2, AUTS2, B4GALT5, BAZ2A,
BICDL1, BMERB1, BMP2K, BSG, BTG1, CACNA2D3, CADM1, CADM2, CALD1, CALM1, CALN1, CALU, CAMKMT, CAMSAP2, CARMIL1, CASK, CAVIN1, CCDC88A, CCNYL1, CCSER2, CD2AP, CDK19, CDYL, CEACAM20, CEMIP2,
CHGB, CHKA, CHORDC1, CHRM3, CHST11, CLEC16A, CLIP2, CLMN, CLTA, CLU, CNKSR3, COBL, COL26A1, CPEB4, CPM, CRIM1, CSNK2A2, CTNNA2, CYB5B, CYP24A1, CYTH3, DCBLD2, DENND4A, DENND4C, DHCR24,
DHCR7, DIAPH1, DLG1, DNAH12, DNAH14, DNAJA1, DNAJC1, DNHD1, DNM3, DOCK3, DOCK4, DOCK5, EDA, EEF2, EGFR, EGLN3, EIF2AK1, EIF4G3, ELF3, EML4, EML6, ENAH, ENTREP2, EPAS1, EPB41L4A,
ERBB4, ERC2, EVI5, EXOC6B, EXT1, EZR, FADS2, FAM107B, FAM13B, FASN, FAT1, FBXL2, FBXL7, FDFT1, FGD4, FGFR1, FLNB, FLRT3, FMN1, FMN2, FMNL2, FN1, FNDC3B, FOXN3, FRMD5,
GABRB3, GAREM1, GAS7, GDA, GIPC1, GLS2, GMCL1, GNG7, GOLIM4, GPC5, GPR158, GPRC5A, GRB2, GSK3B, H2AC6, H2BC5, H3-3B, HABP4, HDAC9, HERC1, HERC4, HIF1A, HIP1, HIVEP3, HLA-E,
HMGCS1, HMOX1, HNRNPC, HS2ST1, HS6ST3, HSD17B12, IL6ST, INSIG1, INSR, ITGAV, ITPR2, JARID2, JPT1, KAZN, KCNH7, KCNQ3, KDM5B, KHDRBS1, KIAA0319L, KIDINS220, KIF13B, KIF1A, KIF1B, KIF5C, KLHL29,
KMT2C, KREMEN1, KRT18, KRT19, KRT20, KRT8, KTN1, LAMP2, LCOR, LDLR, LIMA1, LINGO2, LMTK2, LPIN1, LRBA, LRP1B, LRP6, LRRFIP1, LSAMP, LTBP4, LUZP1, MACROD2, MAGT1, MAPT, MARK2,
MARK3, MBNL1, MBOAT2, MCC, MECOM, MED12L, MED14, METAP2, MICAL3, MICU1, MINDY2, MLEC, MLF1, MLLT3, MMAB, MPP2, MPP7, MSN, MSRB3, MUC13, MUSK, MYCBP2, MYH14, MYH9, MYLIP,
MYO1B, MYO1D, MYO1E, MYO9A, NAV2, NBEAL1, NCAM1, NCEH1, NCOA3, NEDD4L, NFKBIZ, NHERF1, NHS, NMNAT2, NOVA2, NPTN, NPTXR, NQO1, NREP, NRXN2, NRXN3, NXN, OAZ1, OGDH, OSBPL6,
OSBPL8, OSBPL9, OSMR, OTUD7A, PABPC1, PAG1, PALLD, PBX1, PCLO, PCM1, PDE6D, PDK4, PDZD2, PDZD8, PEG10, PHF14, PHF3, PIAS1, PIBF1, PICALM, PIK3C2A, PIKFYVE, PIP4K2A, PIP5K1A, PKM,
PLCB1, PLD3, PLD5, PLOD2, PLPP1, POLR2L, PPL, PPM1E, PPM1H, PPM1L, PPP1R12A, PPP1R21, PPP2R2A, PPP3CA, PRAG1, PRKAR2A, PRKCA, PRKCB, PRKCI, PRKD1, PRKD2, PRKG1, PRKN, PRRC2C, PRSS23,
PRUNE2, PSME4, PTBP3, PTEN, PTGR1, PUM1, QTMAN, RAB11FIP1, RAB31, RAB3B, RABGAP1L, RALGAPA2, RARS1, RB1CC1, RCOR1, RERE, RGS7, RHBDD2, RND3, RNF13, RNF213, RNF24, RNF43, RNFT2, RNGTT,
ROBO1, ROCK2, RORA, RPL15, RPL28, RPL37, RPLP0, RPLP1, RPS2, RPS3, RPS5, RRBP1, RSU1, RTN3, RTN4, RYBP, RYR2, RYR3, S100A6, SAMD12, SARAF, SBF2, SCARB1, SCARB2, SCD,
SCGB1D1, SCN9A, SDK1, SEC22A, SEMA3C, SERINC5, SERPINB1, SERPINB9, SERPINE1, SERTAD2, SESN3, SFRP1, SFTPA2, SKAP2, SKIC3, SLC16A3, SLC1A5, SLC23A1, SLC2A13, SLC2A3, SLC35D4, SLC38A1, SLC38A2, SLC4A8, SMG1,
SMIM29, SMYD3, SND1, SORBS1, SOX4, SPAG9, SPIDR, SPTBN1, SREBF1, SRRM3, ST6GALNAC3, STAT3, STK33, STOM, STRBP, SUFU, SWAP70, SYN3, SYNJ2, SYT1, SYT12, TANC1, TANC2, TAOK3, TASP1,
TBC1D1, TCF7L2, TEAD1, TENM1, TES, TEX14, TFPI2, TGM2, TIAM1, TIMP2, TJP1, TLN2, TMBIM6, TMEFF2, TMEM135, TMEM178B, TMEM41B, TMEM65, TMTC2, TMTC3, TNFRSF10B, TNFRSF21, TOB1, TOM1L2, TOR1AIP2,
TPM3, TPR, TRAPPC9, TRIM2, TRIM24, TSPAN5, TTC19, TUBA1A, TXN2, TXNRD1, TYW1B, UACA, UBAP2, UBB, UBE2B, UBE2E2, UBE2H, UGCG, UGGT2, UNC13A, UNC5D, URB1, USP15, USP25, USP32,
USP53, USP9X, VCL, VDAC2, VEZT, VMP1, VPS13C, VPS8, WASHC4, WASL, WSCD1, WWC2, WWOX, XKR6, XPR1, XYLT1, YWHAG, ZFAND3, ZFAND5, ZKSCAN1, ZMAT4, ZNF217, ZNF367, ZSWIM6

Down-regulated or lower (500):
ANKRD44, CDR2, NRIP1, TFCP2, MIS18BP1, SLTM, ASPH, N4BP2L2, NUP107, ATP2A2, PAFAH1B1, PHLPP1, PDE7B, RBFOX3, RBM39, FBXL20, TRAM1, DENND1A, VAV3, TMED3, MAP1B, BMPR1A, ASAP1, CDK12, SH3RF1,
NOSTRIN, SPPL2A, XPO1, MPRIP, ITGB5, CENPP, CEP89, BCAS3, TENT2, ZFHX3, WDFY3, SHLD2, TRAF3, TNPO3, COL4A5, ZBTB1, SLC3A2, RAD51B, PTPRM, PON2, YWHAE, DHRS3, CTBP2, NCOA2, AGO2,
PPP2R5C, GAPDH, NEDD4, CDC27, MDFIC, ELMO1, SOS1, GPATCH8, IPO9, CUX1, DHDDS, SETD2, DNAJC7, NETO2, IGF2BP1, ZNF618, BRIP1, SON, EVA1C, MMS22L, XPO4, TCF25, AXL, ITFG1, GNAQ,
PPP1R9A, CSDE1, NAMPT, SCMH1, TMPO, FARS2, DDB2, TUBA1B, MGST1, PAPPA, PRKAR1B, NPAS2, PFN1, RRM1, CP, TANGO6, FANCC, PDE3A, NRP1, NCOR1, TUBB, MUC5AC, SRC, CAPNS1, BMPR1B,
CKAP5, ZFX, PDE8A, PLEC, RNASE12, SLC7A11, CELSR1, LGALS12, TPX2, FILIP1, USP34, VKORC1L1, C5, TMPRSS4, SMC4, DAPK1, CAMK2D, MCPH1, PUM3, SUMF1, KIF18B, LASP1, MDM2, ABL1, TSPAN14,
TAOK1, KRT7, ATAD5, SCAF11, CNTNAP3B, DIAPH3, HELLS, RILPL1, RSPO3, PATJ, GNAS, SFXN5, TFPI, IQCB1, PHACTR4, ANXA2, EPHX1, TOP2A, CCND1, BAZ2B, PUS7, PDE4D, CSGALNACT1, PDE10A, ABHD12,
DLG5, LPGAT1, ARID2, ATAD2, WDR62, ALDH3A1, BTBD7, HSP90B1, JMJD1C, CPEB2, GBE1, MKLN1, RAB10, GNB1, RASAL2, LAMB1, GPRIN3, GCLC, LRP5, LARP1, LOC112694756, PTPRJ, KDM3B, TCF12, GEN1,
MLPH, SKIL, NR3C1, HSPA9, TMEM156, TP63, TMEM117, GDI2, ZBTB20, FYCO1, MAML3, MISP, EEF1D, PACS1, KIFC3, FOXK1, PTPRA, NFATC2IP, NRCAM, LRRK1, THSD4, ZFR, SETBP1, PRR11, KIF11,
HGD, AKR1C3, FBXL17, LCLAT1, WDR43, PKN2, CGGBP1, SLC25A2, CLIP1, SREK1, RPTOR, RIN2, SH2D4A, DIAPH2, ALG8, PRC1, KIF13A, PHGDH, ARHGAP11B, TRIM56, RPRD2, GCNT2, TNPO1, MAP7, AKR1B10,
MSI2, SMAD3, MTA3, NAP1L1, TLK2, CUEDC1, FANCA, TMCC1, NFIB, GTF2I, GMDS, GLG1, ABCC4, TNPO2, VCP, NFE2L2, RBFOX2, DIS3L, NFIA, FAM222B, EPB41L1, ARHGAP24, ENOSF1, LARGE1, NFX1,
CTCF, MTUS1, TBC1D8, EIF4B, GMPS, KPNB1, MCCC2, CD109, PCDH9, ALDH1A1, ECPAS, DIS3L2, CSTPP1, CPNE8, FCHSD2, ZRANB3, CUL3, METTL16, SHLD1, CLDN2, KIF18A, ALDH3B1, IQSEC2, PRNP, MPP3,
PDE4B, PDS5A, MUC5B, MKI67, ARFGEF2, ZBTB35, CNTN1, BIRC6, MPG, NVL, SLC22A3, TM4SF4, UBE2R2, TMOD3, CENPF, PRPF8, ASH1L, VPS35L, SIPA1L3, AKR1C1, PDLIM5, GRAMD1B, PPP4R3A, HIPK2, CCND3,
INO80, IGSF1, MYO5C, ZNF148, ANP32B, KIF4A, GTF3C2, PRKDC, EGLN1, SUCLG2, SRRM2, LRP10, ANKRD11, VSIG10, TRERF1, CEP128, CUL1, PROCR, TBCK, LAMC1, GPC6, PER2, SMIM44, HDGFL3, PCDHB16,
BPTF, LSM14A, GLIS3, PMEPA1, NSD2, IGFBP4, LRP8, ABCC2, ATXN7L1, MTHFD1L, MYOF, KIF14, ABCC1, TNS3, IGSF11, ATE1, KNTC1, ELOF1, ABCC3, STAG2, RFWD3, TNFSF15, TBL1X, SENP6, SRSF4,
MEGF9, GCLM, LIMS1, SPATS2, TBC1D5, FAF1, ADAMTS10, KYNU, FANCI, LIN9, WDHD1, SMARCA1, PPP3CC, ASPM, CBX5, RPAP2, PLCH1, COL5A2, GCN1, HDGF, TPM4, HP1BP3, SH3D19, KANSL1, SNAP25,
SPATS2L, SHANK2, CA12, CNTNAP3, BICC1, NTN4, NUP62, ZBTB38, MTBP, NUCKS1, FOSL1, PLCB4, DTL, NSD1, AK4, CACNA1D, NAA25, POLA1, MED13, TP53, KANK1, ADGRG6, RBPMS, CD44, RNF145,
KCTD1, ZNF280D, MAP3K20, CHD9, PDIA6, ATRX, TMC5, CCT3, CHD3, ARHGEF28, NF1, PLAUR, LRRFIP2, TM4SF1, HNRNPUL1, ZNRF3, EIF2S2, PHC3, GOSR1, FAF2, KRT81, UBTF, POLK, PARP4, REV3L,
TCERG1, FBXO17, AGO3, UNK, SYNE2, NFATC3, IGF2BP3, CPLX2, ZNF518A, PHKB, ANP32A, MYADM, AOPEP, BCL9L, ANXA4, KDELR1, FIGN, CCAR1, PTPN12, UGDH, ARID1A, TLK1, BRCA1, DSTN, OPHN1,
CACNA2D1, SMAD2, LPP, THSD7A, DGKD, AP2B1, RBL1, S100A10, ST6GAL2, NFAT5, MYO10, DENND5B, CEP192, HDAC8, EIF3A, EHBP1, DNM1, GPR135, ARID1B, LDHA, NDUFAF6, LRMDA, WWTR1, PCBD2, SLC35B4,
PTBP1, SHCBP1, ECT2, RNF19A, CDK13, RBM3, UBA2, LMNA, TMEM245, R3HDM1, NRG1, RNF217, SUZ12, EFNA5, TUBB4B, MPHOSPH9, YAP1, TM4SF20, BRAF, LHFPL2, MCM8, SLC7A5, GRAMD1A, PSMD1, MELK
